Organism: Homo sapiens
Source: Enrichr library LINCS L1000 Chem Pert
Set type: genes differentially expressed after treatment with a drug or compound
Resource: https://clue.io/

Up-regulated or higher (26):
AAGAB ADH5 ADO AFF3 ALDH6A1 APBA1 ATP2B1 CCDC144A CD93 COL4A3 CTBP2 EPN2 ERG FAM30A FEN1 HTR5A MBNL1 ME2 MOG NIPSNAP1 NR0B2 P2RY13 PLS1 PROS1 PTPRB
SLC14A2

Down-regulated or lower (93):
ACTB, REEP5, LSR, CIAO3, BCAP29, NPEPL1, ARMC8, HROB, STAT1, ACTR5, RPA1, COLGALT2, OPLAH, ABCC6, FGF18, C2CD2, DENR, CLDN9, ADCY1, AOX1, CHIC2, APAF1, DSP, FERMT2, AKT1,
IL27RA, TGFBR2, APPBP2, STAT5B, WASF3, CHRNA6, DUSP3, GRK3, CDKN2D, GM2A, SPTAN1, GTPBP4, ADI1, CD86, AGPAT3, HPGDS, GFI1B, PSME2, KIF18B, COA1, HNRNPL, KIFBP, JMJD6, GK, EGFR,
COL5A1, BAD, GABRG2, CDC25A, ADM, ANKRD36BP2, NCAPD2, HNRNPC, PRDM16, ZC2HC1C, GATA3, COL4A6, ACOT13, ELK4, DOK4, TMCO1, MYL9, CD7, AMD1, LINC00652, NUP133, H2BC5, H2AC8, TIMM17B, DDX17,
FAM215A, DEGS1, ASB1, AGPAT4, OXCT1, ANKRD27, CDKL5, CD47, BTN3A1, CES3, MAPKAPK5, RRP12, ATP5MJ, ASRGL1, FOLH1, CDC16, CGREF1, ADRB2

Gene set: CPC011 VCAP 24H-progesterone-10.0
